LJP009 HA1E 24H-QL-XI-92-10
Homo sapiens, Enrichr library LINCS L1000 Chem Pert

Set type: genes differentially expressed after treatment with a drug or compound
Resource: https://clue.io/

Up-regulated or higher (59):
- ADD3 (adducin 3)
- AK4 (adenylate kinase 4)
- ALDH5A1 (aldehyde dehydrogenase 5 family member A1)
- BPHL (biphenyl hydrolase like)
- CBR3 (carbonyl reductase 3)
- CDKN1A (cyclin dependent kinase inhibitor 1A)
- CHEK1 (checkpoint kinase 1)
- COL11A1 (collagen type XI alpha 1 chain)
- CPT1A (carnitine palmitoyltransferase 1A)
- CREG1 (cellular repressor of E1A stimulated genes 1)
- CRELD2 (CRELD disulfide isomerase 2)
- CXCL14 (C-X-C motif chemokine ligand 14)
- CYP1B1 (cytochrome P450 family 1 subfamily B member 1)
- DNAJB6 (DnaJ heat shock protein family (Hsp40) member B6)
- DSP (desmoplakin)
- DUSP6 (dual specificity phosphatase 6)
- E2F3 (E2F transcription factor 3)
- EPHX1 (epoxide hydrolase 1)
- ERBB2 (erb-b2 receptor tyrosine kinase 2)
- ETV1 (ETS variant transcription factor 1)
- F13A1 (coagulation factor XIII A chain)
- FCGRT (Fc gamma receptor and transporter)
- GDF15 (growth differentiation factor 15)
- GNB5 (G protein subunit beta 5)
- GPR137B (G protein-coupled receptor 137B)
- HEATR1 (HEAT repeat containing 1)
- HERC6 (HECT and RLD domain containing E3 ubiquitin protein ligase family member 6)
- HNMT (histamine N-methyltransferase)
- IFI27 (interferon alpha inducible protein 27)
- IFI44 (interferon induced protein 44)
- IFI44L (interferon induced protein 44 like)
- IFI6 (interferon alpha inducible protein 6)
- IFIT1 (interferon induced protein with tetratricopeptide repeats 1)
- IFITM1 (interferon induced transmembrane protein 1)
- ISG15 (ISG15 ubiquitin like modifier)
- KRT81 (keratin 81)
- LHFPL6 (LHFPL tetraspan subfamily member 6)
- MAP4K4 (mitogen-activated protein kinase kinase kinase kinase 4)
- MICB (MHC class I polypeptide-related sequence B)
- MT1F (metallothionein 1F)
- MX1 (MX dynamin like GTPase 1)
- MX2 (MX dynamin like GTPase 2)
- NQO1 (NAD(P)H quinone dehydrogenase 1)
- PI3 (peptidase inhibitor 3)
- PLAU (plasminogen activator, urokinase)
- PRDX1 (peroxiredoxin 1)
- PRNP (prion protein (Kanno blood group))
- PRRC2C (proline rich coiled-coil 2C)
- RAB13 (RAB13, member RAS oncogene family)
- RPS11 (ribosomal protein S11)
- S100A7 (S100 calcium binding protein A7)
- SDC4 (syndecan 4)
- SOCS2 (suppressor of cytokine signaling 2)
- SOX9 (SRY-box transcription factor 9)
- STC1 (stanniocalcin 1)
- TCTA (T cell leukemia translocation altered)
- TRIM22 (tripartite motif containing 22)
- TXN (thioredoxin)
- TXNRD1 (thioredoxin reductase 1)

Down-regulated or lower (40):
ALDH1A2, AMFR, CCDC86, CCL2, CCL20, CFLAR, COPS7A, CUX1, CYP51A1, EIF5, ENO1, FGFBP1, FIS1, GYG1, HMG20B, HMGCS1, IGFBP3, LMO4, LTF, ME1, MGP, NFATC3, NHERF1, NR2F2, OLR1,
PEG10, PRKCH, RAD23B, RAD51C, RGS5, RPL39L, SERPINA1, SLC2A5, SMAD7, TFF1, TFF3, TGFBR3, THSD7A, TNFAIP8, ZW10
